Gene list: LJP009 MCF7 24H-TAK-715-10
Species: Homo sapiens
Database: Enrichr library LINCS L1000 Chem Pert
Set type: genes differentially expressed after treatment with a drug or compound
Resource: https://clue.io/

Up-regulated or higher (78):
KRT14, CCNG2, MMP7, ELK3, PPP1R3C, REXO2, CCPG1, CTSS, PYGL, DDB2, SCGB2A1, TBC1D9, MME, DAAM1, OSBPL10, ACTC1, OGA, MT1X, S100A2, TRIM22, BLNK, AKAP8L, SCNN1A, DEFB1, ESR1,
WFDC2, CXCL13, PALLD, SERPINB5, HSPB8, SEL1L3, TNFSF10, AIM2, FDXR, TFAP2C, IFI16, DDIT4, TFF1, GNB5, SCGB2A2, JCHAIN, DNAJB2, SELENOP, TACSTD2, EDNRA, CDKN1A, ABAT, OGDHL, MB, ZMAT3,
PHYH, LDOC1, CD55, BASP1, NID1, FBP1, PLIN2, KRT15, SLC39A8, MVP, GDF15, GSTM3, ARHGAP12, LY96, RPS27L, APOD, WIPI1, SNAI2, LINC00342, ACADVL, PLA1A, CD24, CCN1, TRIP6, CSNK1E,
TNNT1, ERBB2, CYP1B1

Down-regulated or lower (35):
EPAS1 PLXNA2 FGFR3 MAPKAPK5 ENPP2 BANF1 RFC5 AUTS2 EIF5 IGF2BP3 H4C3 SLC16A3 ANKRD46 SLC1A3 H2BC12L CEACAM6 HPGD ODC1 POLE2 HOPX NOP56 RAB5C RBP1 PDGFRL PDLIM1
VCAM1 H2BC8 SRSF7 GPX3 RGCC TIMM17B CXCL8 FABP5 EIF1AX RPL10
